Organism: Homo sapiens
Source: Enrichr library RNAseq Automatic GEO Signatures Human
Set type: genes differentially expressed between conditions of a GEO RNA-seq study

Up-regulated or higher (250):
ABT1, ACAD11, ACP4, ADAMTS5, ADPRHL1, AEN, AGAP6, AGPAT4, AIFM2, ANKLE1, ANKRD10, AOC2, AOC3, ARG2, ARHGEF7, ARID3B, ARID3C, ARPC2, ASIC4, ASNSP1, ASXL1, ATF3, AURKA, BCHE, BCL2L10,
BFSP1, BMP2, BRD2, BTG3, BUD23, BYSL, C11orf96, C1orf162, C1S, C2, C21orf91, CAB39L, CBLN1, CCDC162P, CCNYL2, CCT4, CD79A, CDCA8, CDHR5, CDR2L, CDRT15P10, CFAP53, CFB, CGA, CHD5,
CHMP4B, CHRM3, CIART, CLIC1, CNOT9, COL7A1, CPLX3, CRLS1, CSNK1E, CTD-2554C21.1, CTNNBL1, CTSW, CXADR, DAXX, DAZAP1, DDX27, DDX31, DRC5, DTNBP1, E2F2, EFEMP2, EHBP1L1, EIF2B2, EMILIN2, ENDOU,
EPHA2, EPHA5, EPHA6, EYA2, FAM182B, FAM209A, FAM24B, FAM53B, FAM90A1, FAM90A2P, FARSB, FCGBP, FNDC11, FOSL1, FUT7, GADD45G, GAL3ST1, GALNTL6, GALR2, GATA2, GDAP1L1, GDF15, GLRX2, GNL2, GNRH2,
GRIK3, GUCA1B, HDGF, HJURP, ID2, ID3, IER3, IFI16, INPP1, IRAK1, ITPA, JMJD6, JSRP1, KCNJ8, KLK14, KRT17, KRTAP19-1, LAG3, LAPTM5, LCP1, LGI4, LIN7A, LRRC7, LSMEM1, MAD2L1BP,
MAFK, MANBAL, MCTP2, MCTS2, MFSD2A, MKI67, MKKS, MRM3, MRPL39, MSX2, MTRNR2L6, MYH15, NANP, NAPB, NAXD, NCAPG, NDUFAF5, NFKBIB, NLGN3, NPHS1, NPPC, NR4A1, NRIP1, OPRD1, OR2H2,
OSER1, OSGIN1, P2RX2, P2RX5-TAX1BP3, PANK2, PCBP4, PCDH10, PCDH17, PCGF1, PFDN2, PHF24, PIM3, PKNOX1, PMEPA1, POGLUT2, POLR2A, PPP1R15A, PREX1, PRKAR1B, PRR16, PRSS53, PTCHD4, PTGFR, PTPRO, PTRH2,
PXDC1, RAB5IF, RAE1, RASSF1, RBFOX3, RBM15, RELB, RGPD5, RHEBL1, RIC8A, RIT1, RNF114, RNF223, RNF24, RNF39, RORB, RP11-475I24.9, RPRM, RRM2, RRP12, S100A14, SACK1G, SAT1, SCLY, SEC14L2,
SERHL2, SERTAD1, SH2D3C, SLC24A4, SLCO3A1, SLITRK5, SNAI1, SNX5, SPC25, SPHK1, SPMAP2, SPRED3, SRF, SRMS, SUGT1, SURF6, TAS1R3, TFE3, TGIF2, THSD1, TLX2, TNFRSF10D, TNFRSF12A, TOMM34, TP53RK,
TPX2, TRIM26, TTC24, TTI1, TUBGCP4, TUSC1, UPF3B, UPP1, USP25, VEGFC, VGF, VPS37B, WNT11, ZFP36, ZMAT3, ZNF286B, ZNF35, ZNF442, ZNF525, ZNF563, ZNF600, ZNF83, ZNF844, ZNF93, ZSCAN9

Down-regulated or lower (250):
ABCC6 ADAM12 ADAMTS17 ADAMTS3 ADAP2 ADGRL3 AL589743.1 ALDH1A3 ALPK2 AMBN AMDHD2 AMIGO1 AMOT ANO4 ANOS1 APCDD1 APH1B APPL2 ARMCX2 ASTN1 ATP10D ATP2B4 BBS2 BEND5 BMERB1
BRINP2 BTBD8 C14orf39 CA5B CADPS2 CAMK1G CAV1 CD302 CDH2 CEBPE CENPBD1P CEP126 CH25H CLSTN2 CNTN1 CNTNAP2 COL21A1 COL4A5 COL4A6 COPG2 COQ7 CPE CRABP1 CSRP1 CXCL12
CYB561 CYB561D2 CYP4X1 DCAF6 DDR2 DOCK4 EDIL3 ELAC1 ENOSF1 ENPP2 EPHA7 ERICH5 ERMAP FAABTP FAM167A FBLL1 FBXL21P FECH FGF12 FIBIN FKRP FMN2 FREM1 FREM2 GAS1
GGACT GK GLCCI1 GNA12 GPM6A GPR137B GPR173 GRAMD2B GSTP1 GUCY1A1 HACD4 HGF HNMT HOXB3 HOXC12 HOXD1 HPGD HSPA2 IFT70A IGFBPL1 IKBKE IL17RD IL18 IQCK ITGA9
ITGB8 ITPRIPL2 KCNJ5-AS1 KDM8 KIAA1549L KIT KLHL14 LGR5 LIPA LIPT2 LRMDA LRP1B LRRC15 LTBP1 MAF MAMDC2 MAML2 MAP2 MAP7D2 MEGF10 MEX3B MIR1915HG MIR9-1HG MITF MKX
NALCN NCKAP5 NDNF NES NHS NID1 NME5 NPL NRCAM NTN4 OAT P3H2 PAQR5 PBX1 PCDH18 PCDH19 PCDH7 PCTP PDGFD PHKB PIEZO2 PIGZ PLPP3 PPM1H PRKCB
PRSS23 PRSS35 PRXL2A PTGR2 PTPN6 PTPRZ1 R3HDM2 RAB6C RAB9B RALGPS1 RAMP2 RARB REPS2 RETREG1 RIBC2 RIC3 RINL RIPPLY3 RNF144A RP11-244E17.1 RRAGB S1PR1 SALL3 SCN9A SCPEP1
SELENOP SEMA3D SENP8 SFRP2 SFXN2 SIRT5 SLC10A4 SLC1A1 SLC38A4 SLC7A3 SLFN12 SLIT2 SMARCA1 SMKR1 SORBS2 SOWAHB SOX2 SOX9 SPAG6 SPOCK1 SPON1 SRD5A3 SSPN ST6GALNAC5 STOX1
STS STXBP6 SULF1 SUMF1 SVEP1 SYCP2 SYNM TADA2A TANGO6 TARBP1 TCEAL1 TCTN1 THBS4 THSD4 TMBIM4 TMCO6 TMEM100 TMEM179 TMEM255A TNFSF4 TRAF1 TRERF1 TRIL TRIQK TRPA1
TSHZ2 TSPOAP1 TTC31 TTLL6 ULK2 UNC5C USP40 VANGL2 VAT1L VAV3 VLDLR VPS52 WASHC3 WNT3 WNT5A ZBTB22 ZBTB47 ZDHHC1 ZKSCAN2 ZNF25 ZNF486 ZNF521 ZNF532 ZNF711 ZNF747

Gene set: Facilitated Optimal Elongation Rate GSE63375 1
Study: GSE63375
